Organism: Homo sapiens
Source: Enrichr library LINCS L1000 Chem Pert
Set type: genes differentially expressed after treatment with a drug or compound
Resource: https://clue.io/

Up-regulated or higher (55):
- RAB5A (RAB5A, member RAS oncogene family)
- CCDC59 (coiled-coil domain containing 59)
- PMVK (phosphomevalonate kinase)
- CYP51A1 (cytochrome P450 family 51 subfamily A member 1)
- AGPAT2 (1-acylglycerol-3-phosphate O-acyltransferase 2)
- CTSE (cathepsin E)
- ITGA6 (integrin subunit alpha 6)
- EPS15 (epidermal growth factor receptor pathway substrate 15)
- LGI1 (leucine rich glioma inactivated 1)
- APMAP (adipocyte plasma membrane associated protein)
- PDGFA (platelet derived growth factor subunit A)
- NPAS1 (neuronal PAS domain protein 1)
- ATP2B2 (ATPase plasma membrane Ca2+ transporting 2)
- CEP104 (centrosomal protein 104)
- DNAJA2 (DnaJ heat shock protein family (Hsp40) member A2)
- ELF5 (E74 like ETS transcription factor 5)
- EHD2 (EH domain containing 2)
- NPHP4 (nephrocystin 4)
- INF2 (inverted formin 2)
- GIT2 (GIT ArfGAP 2)
- TIPARP (TCDD inducible poly(ADP-ribose) polymerase)
- GJB3 (gap junction protein beta 3)
- C11orf71 (chromosome 11 open reading frame 71)
- DKFZP434A062 (uncharacterized LOC26102)
- CLCNKB (chloride voltage-gated channel Kb)
- BTBD2 (BTB domain containing 2)
- NUDT7 (nudix hydrolase 7)
- SESN1 (sestrin 1)
- RAP2A (RAP2A, member of RAS oncogene family)
- ERG28 (ergosterol biosynthesis 28 homolog)
- ERG (ETS transcription factor ERG)
- CASP6 (caspase 6)
- CYP1A2 (cytochrome P450 family 1 subfamily A member 2)
- HNF4A (hepatocyte nuclear factor 4 alpha)
- LINC00115 (long independently transcribed non-coding RNA 115)
- PTPRF (protein tyrosine phosphatase receptor type F)
- TRPM3 (transient receptor potential cation channel subfamily M member 3)
- PRCP (prolylcarboxypeptidase)
- ING1 (inhibitor of growth family member 1)
- G6PC2 (glucose-6-phosphatase catalytic subunit 2)
- MAP7D1 (MAP7 domain containing 1)
- WIPF2 (WAS/WASL interacting protein family member 2)
- SLC14A2 (solute carrier family 14 member 2)
- APBA1 (amyloid beta precursor protein binding family A member 1)
- TLR5 (toll like receptor 5)
- CYTH1 (cytohesin 1)
- ADRA2B (adrenoceptor alpha 2B)
- HNRNPF (heterogeneous nuclear ribonucleoprotein F)
- LAP3 (leucine aminopeptidase 3)
- ARFIP1 (ARF interacting protein 1)
- GBE1 (1,4-alpha-glucan branching enzyme 1)
- TRIM13 (tripartite motif containing 13)
- DPT (dermatopontin)
- ITGA5 (integrin subunit alpha 5)
- MAPKBP1 (mitogen-activated protein kinase binding protein 1)

Down-regulated or lower (47):
- ADAMTS7 (ADAM metallopeptidase with thrombospondin type 1 motif 7)
- ADAR (adenosine deaminase RNA specific)
- AICDA (activation induced cytidine deaminase)
- ANK2 (ankyrin 2)
- ARHGAP19 (Rho GTPase activating protein 19)
- ARHGAP22 (Rho GTPase activating protein 22)
- ATG3 (autophagy related 3)
- ATP5MJ (ATP synthase membrane subunit j)
- ATXN2L (ataxin 2 like)
- ATXN7L1 (ataxin 7 like 1)
- B4GALT1 (beta-1,4-galactosyltransferase 1)
- BMP7 (bone morphogenetic protein 7)
- BOP1 (BOP1 ribosomal biogenesis factor)
- CA14 (carbonic anhydrase 14)
- CARMIL1 (capping protein regulator and myosin 1 linker 1)
- CD209 (CD209 molecule)
- CD320 (CD320 molecule)
- CDADC1 (cytidine and dCMP deaminase domain containing 1)
- CDHR1 (cadherin related family member 1)
- CHD3 (chromodomain helicase DNA binding protein 3)
- CIB2 (calcium and integrin binding family member 2)
- CLDN7 (claudin 7)
- CLN8 (CLN8 transmembrane ER and ERGIC protein)
- COLGALT2 (collagen beta(1-O)galactosyltransferase 2)
- DR1 (down-regulator of transcription 1)
- DSP (desmoplakin)
- ELK4 (ETS transcription factor ELK4)
- ERLIN1 (ER lipid raft associated 1)
- FDFT1 (farnesyl-diphosphate farnesyltransferase 1)
- GNA15 (G protein subunit alpha 15)
- GPC4 (glypican 4)
- GPR65 (G protein-coupled receptor 65)
- GPRASP3 (G protein-coupled receptor associated sorting protein family member 3)
- GYG2 (glycogenin 2)
- HADH (hydroxyacyl-CoA dehydrogenase)
- HAX1 (HCLS1 associated protein X-1)
- HFE (homeostatic iron regulator)
- LSM14A (LSM14A mRNA processing body assembly factor)
- MVB12B (multivesicular body subunit 12B)
- NRIP1 (nuclear receptor interacting protein 1)
- PAN2 (poly(A) specific ribonuclease subunit PAN2)
- RAC2 (Rac family small GTPase 2)
- SNX6 (sorting nexin 6)
- SYK (spleen associated tyrosine kinase)
- TFAP2A (transcription factor AP-2 alpha)
- TLCD3A (TLC domain containing 3A)
- ZNF821 (zinc finger protein 821)

Set: CPC014 HCC515 6H-dexamethasone-10.0
